# MPZL1

Organism: Homo sapiens
Source: Harmonizome dataset LINCS L1000 CMAP CRISPR Knockout Consensus Signatures
Set type: gene perturbation
Association: gene-gene associations by differential expression of gene A following perturbation of gene B
Measurement: gene expression by L1000 assay

myelin protein zero-like 1.  (NCBI Entrez Gene Database, 9019)

Increased expression (248):
RPS4Y1, MMP1, LAPTM4B, MAGEA3, MCOLN1, ADIRF, CPA3, CYP4B1, CLC, KDM5D, AKAP12, CLEC2B, SELENOP, PRUNE2, MEIS1, RRAGA, PSAT1, JAG1, PIR, ALDH3A2, EIF1AY, SLC4A4, PRAME, SORD, TKTL1,
MAF, H1-2, GARS1, AKR1C3, NEFH, CDH6, RAPSN, SSBP2, FADS1, PALMD, SERPINB2, CYP1B1, PLPP1, DAPK1, WT1, SLC47A1, EMX2, GGCT, ODC1, FGFR1, RARRES2, CES1, PDZD2, LGR5, RUNX3,
ABCG1, CAST, ITPRID2, CXCL5, POLR3B, LYPD1, ST6GALNAC2, TNS3, NTS, CALD1, NELL2, SSH1, MMP10, PIPOX, CFI, HDC, CLDN10, ERBB2, TMEM47, VCL, CLGN, GATA2, MAGEA12, RNASE1, RAB38,
DDAH1, HLTF, PBX3, PWP1, SNX10, CHN2, TSPAN7, UNG, AHNAK2, REG1A, KRT6A, HPSE, ITPK1, ZNF217, CAV2, PPP3CA, CD99, FOXO4, ASNS, LANCL2, IL1R1, SLC39A8, SLC7A1, GNAI1, RNF144A,
F2R, CCL18, PPBP, HOPX, SNX13, NPIPA1, FNBP1, GATM, FBXO21, PDHX, MICALL1, RXRA, CCL20, CYB561, PSMC5, PUF60, PTPN4, LGR4, SLC38A2, NID1, ADAM28, HOMER2, F13A1, SMTN, C3AR1,
CP, SLC39A4, ALDH4A1, ASS1, GGA1, ASRGL1, MSL1, COQ2, PGC, THBS1, BACE1, MAGEA11, ELP1, MAT2A, GMPR, CMAHP, NRCAM, MAST4, AKR7A2, SLC24A3, MAGEA4, COL5A2, CD69, SLCO3A1, FCGR2B,
CHKB, ANK3, CST6, TRIB2, LIG1, VCP, FAM111A, GLG1, SORBS1, STOM, YAP1, TARS1, PDZD8, CCN3, SOD1, ATP1A2, PDGFC, KIF20A, ENPP4, TMEM45A, SPOCK2, ACKR3, S100P, HSPA12A, CLIC5,
ARHGAP6, ZNF586, DACH1, C2CD2, GPI, KRT1, KLHL9, CASP1, RAMP1, AKR1C2, PMEPA1, XK, SPON1, ADI1, CAV1, PRF1, RDX, MPP1, ADARB1, ZNF432, TTC3, REG3A, MS4A4A, CDR2L, PLIN2,
SNRNP70, ZNF211, PON2, AOC3, DIRAS2, HOXB6, RHOB, DMXL1, MMD, SRRM1, CIAPIN1, USP16, NACC2, EGLN3, BHMT2, ST6GAL1, ZNF134, COX8A, TYRP1, BCHE, MAGEA1, RORA, NREP, ZW10, CYC1,
FLNA, PINK1, S100A2, NAP1L2, MYCN, SYNCRIP, UBE2E3, CPB2, HOXB2, ASPN, MARS1, DNAJC15, CHAC1, BPNT2, AOPEP, SHLD2, EXOSC4, SEC16A, MPPED2, SGPL1, SUOX, LCP2, PIEZO1

Decreased expression (250):
MPZL1 LTF CHI3L1 GABRP KRT7 CXCL14 NTRK2 RGCC MMP9 WEE1 STXBP2 APOD SFRP1 SGK1 TFF1 SIRT3 CAPG FABP4 KRT15 CHI3L2 EFHD1 PIP ISG20 AZGP1 TCN1
MAP7 PROM1 GALNT6 PELI1 ATP6V1D CXCL13 PTN PDZK1IP1 RFTN1 TCL1A SERPINA3 CLDN7 SCG5 P2RX5 SLC1A1 SERPINA1 GLS CA2 IKBKE GEM ASCL1 CRABP1 TAGLN2 TFF3 AKAP8
MMP7 DENND1B CCL19 ANXA3 MYBPC1 RAB11FIP1 OXTR RRAS2 KRT14 MYL6B SORBS2 SOX10 PADI2 PTPRE CD79B PRSS8 TIMM9 PGGHG TXNIP PTPRK RGS13 GSN CCL21 IL1R2 FBLN5
ELAPOR1 AREG CX3CL1 CIAO3 IL32 DPYD LIPG LY75 MSMO1 HMGCS2 FMO2 NPIPB3 SWAP70 SERHL2 NNMT TFAP2C EDEM3 CRIP1 KRT5 MUC5B GPX1 LGALS3BP CRELD2 EGR3 TPM4
BASP1 SOD2 COG7 FABP7 MXRA7 ROPN1B TEX10 TM4SF1 RBM3 GSDMB YPEL5 RUFY3 MAGOH SRPX STATH CD27 FOLR1 SIK1 MB XIC MIA RGS4 DAXX RGS16 IFRD1
RAB29 PXDC1 DCAF6 PPP1CB IRX5 HSPA6 NIBAN1 IL27RA PPIC NEU1 B2M GRB7 LGALS3 TPBG TMEM243 CLDN8 EFEMP1 EIF2S3 CXCL9 LDLRAD4 SLC67A1 CLDN4 WFDC2 FOXG1 SKIC8
BAX TRAF3IP2 TIMM17B MREG ASB13 RPS17 SPRED2 BMP2 EIF3F IL6ST OPRPN GSTP1 AP1S1 REL LAMC2 GPRC5A CKS2 C1orf56 LTBP2 PLEK2 LGALS2 PPP4C TMEM41B CCNG2 POU2AF1
SH3BGRL AK5 SCN3A MME CD55 POU4F1 TOMM20 PITX1 F12 RAP2A IL1RN NAB1 SLCO4A1 CYBA FOS PLAUR VPREB3 MYL12A TNFRSF21 ANO1 PYCARD SLC2A3 HAUS4 IRF8 RECK
SLC28A3 TP53BP2 KLHL2 SGCE TIPRL C3 KLK5 ATP8B1 F3 DPT ZNF652 KLK12 CD79A RETREG1 TIMP1 SPTSSA ZNF721 ANTKMT ABAT ANXA2P2 CFH CARHSP1 TNFSF4 CEACAM5 CDC20
INSL3 SLC26A3 PRELID3B ZNF277 PEG10 KRT81 ANKRD28 CFB IGF2BP3 PDZK1 RCAN1 ADAM17 TMEM183A SLC38A1 LY96 ZNF160 PKP3 SLC35D1 SCRG1 TJP3 SCPEP1 BCL2L14 RGS2 HECA COMMD4

Link: https://ncbi.nlm.nih.gov/gene/9019
